Organism: Homo sapiens
Source: Harmonizome dataset LINCS L1000 CMAP Signatures of Differentially Expressed Genes for Small Molecules
Set type: small molecule perturbation
Association: gene-small molecule associations by differential expression of gene following small molecule perturbation
Measurement: gene expression by L1000 assay

Increased expression (74):
- NEBL (nebulette)
- SNCA (synuclein alpha)
- MZB1 (marginal zone B and B1 cell specific protein)
- FGFR2 (fibroblast growth factor receptor 2)
- RNF128 (ring finger protein 128)
- MICAL2 (microtubule associated monooxygenase, calponin and LIM domain containing 2)
- IGFBP7 (insulin like growth factor binding protein 7)
- BZW2 (basic leucine zipper and W2 domains 2)
- SORL1 (sortilin related receptor 1)
- RHOB (ras homolog family member B)
- FGFR3 (fibroblast growth factor receptor 3)
- SHC1 (SHC adaptor protein 1)
- SH3BGRL (SH3 domain binding glutamate rich protein like)
- ZBTB16 (zinc finger and BTB domain containing 16)
- VTCN1 (V-set domain containing T cell activation inhibitor 1)
- HSD17B6 (hydroxysteroid 17-beta dehydrogenase 6)
- S100A8 (S100 calcium binding protein A8)
- NRGN (neurogranin)
- GPNMB (glycoprotein nmb)
- ALDH5A1 (aldehyde dehydrogenase 5 family member A1)
- MAN1A1 (mannosidase alpha class 1A member 1)
- CP (ceruloplasmin)
- FARP1 (FERM, ARH/RhoGEF and pleckstrin domain protein 1)
- CYP4B1 (cytochrome P450 family 4 subfamily B member 1)
- DAXX (death domain associated protein)
- STAR (steroidogenic acute regulatory protein)
- ALB (albumin)
- CXCL13 (C-X-C motif chemokine ligand 13)
- FZD5 (frizzled class receptor 5)
- GUSBP11 (GUSB pseudogene 11)
- STIMATE (STIM activating enhancer)
- XIST (X inactive specific transcript)
- NGRN (neugrin, neurite outgrowth associated)
- TBC1D9B (TBC1 domain family member 9B)
- ERBB4 (erb-b2 receptor tyrosine kinase 4)
- 1060P11.3
- BCL11A (BCL11 transcription factor A)
- IQGAP1 (IQ motif containing GTPase activating protein 1)
- SMPDL3A (sphingomyelin phosphodiesterase acid like 3A)
- PHKA1 (phosphorylase kinase regulatory subunit alpha 1)
- LMO3 (LIM domain only 3)
- PRR15L (proline rich 15 like)
- RAPGEF5 (Rap guanine nucleotide exchange factor 5)
- MSMB (microseminoprotein beta)
- CDC50B (cell division cycle 50 P4-ATPase accessory subunit B)
- IGFBP5 (insulin like growth factor binding protein 5)
- BLNK (B cell linker)
- IGHM (immunoglobulin heavy constant mu)
- SCGB1A1 (secretoglobin family 1A member 1)
- TSPAN13 (tetraspanin 13)
- SMC1A (structural maintenance of chromosomes 1A)
- IGL (immunoglobulin lambda locus)
- RAD51C (RAD51 paralog C)
- A2M (alpha-2-macroglobulin)
- SPARCL1 (SPARC like 1)
- SLC27A3 (solute carrier family 27 member 3)
- EPAS1 (endothelial PAS domain protein 1)
- MEF2C (myocyte enhancer factor 2C)
- CPB1 (carboxypeptidase B1)
- MYO5C (myosin VC)
- BID (BH3 interacting domain death agonist)
- NREP (neuronal regeneration related protein)
- IGLL3P (immunoglobulin lambda like polypeptide 3, pseudogene)
- MAP7 (microtubule associated protein 7)
- MYBL1 (MYB proto-oncogene like 1)
- MAPKAPK3 (MAPK activated protein kinase 3)
- SMARCA1 (SNF2 related chromatin remodeling ATPase 1)
- DEPP1 (DEPP autophagy regulator 1)
- GLUL (glutamate-ammonia ligase)
- HHEX (hematopoietically expressed homeobox)
- DEPTOR (DEP domain containing MTOR interacting protein)
- CLU (clusterin)
- LYZ (lysozyme)
- SERINC5 (serine incorporator 5)

Decreased expression (88):
LITAF, EMP3, DLC1, KDM5D, PLAT, NAT1, PNMA2, ANK2, SLC7A1, KRT7, BST2, SRPX, CXCL8, RPLP2, S100A2, AP1S2, FBLN1, IGFBP4, OAT, CBR3, CCND1, ZCCHC24, AKR1B1, HSPA8, CXCL1,
KAZN, CHAC1, PTGES, RPS4Y1, FXYD3, CCDC92, HOXB7, TXNIP, ALDH1A3, MTA1, OLFML3, PDLIM4, SRC, GAS1, CTSK, MSX1, EIF4E, EPN2, ANXA5, ANXA3, VAT1, PDLIM2, TNIP1, IFRD2, ME1,
PNP, TCN1, S100A6, RPS11, DDX3Y, RNF114, MPRIP, TNFAIP8, BASP1, AGPAT5, EVL, TSPO, ITPR3, SFRP1, PSD3, TNFAIP2, EIF1AY, MAF, MARCKS, RPL38, LGALS3BP, AKR1B10, ACLY, ACOT9, RPL27A,
AK1, CXCL14, BEX1, SLIRP, TNFRSF10B, PKM, CAST, UCHL1, PRR7, S100A7, ZBTB18, TUBB2B, BIN1

Gene list: BRD-K00954209_7643453_HA1E_6.0_h_10.0_um
